Organism: Homo sapiens
Source: Harmonizome dataset Carcinogenome Chemical Perturbation Carcinogenicity Signatures
Set type: small molecule perturbation
Association: gene-small molecule perturbation associations by differential expression of gene following small molecule perturbation
Measurement: gene expression by L1000 assay

Increased expression (11):
PNKP, GNAI1, ZW10, TESK1, PPARG, EDEM1, DHRS2, PTK2, ACAA1, TIAM1, RBM15B

Decreased expression (12):
DHRS7 CHIC2 PARP2 KIF20A DNAJA3 SCYL3 BASP1 GDF15 RPIA TLCD3A TUBA4A P4HTM

Gene list: CRCGN016_MCF10A.WT.HP_24H:B04
DMSO perturbation at 24 h in MCF10A.WT.HP (Carcinogenome)
